# CRCGN015_HEPG2_48H:C22

Organism: Homo sapiens
Source: Harmonizome dataset Carcinogenome Chemical Perturbation Carcinogenicity Signatures
Set type: small molecule perturbation
Association: gene-small molecule perturbation associations by differential expression of gene following small molecule perturbation
Measurement: gene expression by L1000 assay

vorinostat 10.0 um perturbation at 48 h in HEPG2 (Carcinogenome)

Increased expression (1000):
FKBPL, MSI1, ADGRF1, KIAA0319, PFKM, CHAC1, CDC50B, CRYBA2, ASIC4, JMJD4, NHERF2, PIK3CA, OPRD1, PPIL6, FAM90A1, HPCAL4, CRYBA4, ICAM5, MMP23B, CLDN7, FFAR3, KISS1, SYP, GPR132, CELA2B,
ENTREP2, NGF, PRKCE, MOK, UBE2L6, GPR63, HTR6, PTPRN, UPK1A, SLC9A3, GIPR, KCNA1, ZNF415, NXPH4, DNAI4, WNT6, KLK1, SRI, CNGA1, NEK11, PITX3, DUSP28, RASL10A, LDOC1, CA7,
TUSC3, KCNC4, ARMCX4, LDHB, EGF, DOC2A, SLC5A2, IL25, HDAC9, FUT1, CINP, TRIM13, VENTX, H2BC21, ETV2, ADCYAP1R1, PRDM12, PRRG2, GUCY2F, TNNT1, SLC34A1, KRT32, CEP15, ALX3, CABP1,
RHBDL1, OR3A3, SLC2A4, SSTR3, CACNB3, PRSS16, PRR15L, AGPAT4, SARS1, SLC24A4, GFRA4, SLITRK2, AK5, NDUFAF5, PRAMEF13, IAPP, OXT, ZNG1A, SSBP2, ADRA2B, GHRH, A4GNT, INA, MYO16, OVOL2,
RTL8A, KIF1A, IL12RB1, TMEM40, CDKL3, CRYBB1, AIPL1, AVPR2, MED22, SPEG, PDZD7, OR7A10, TERT, SPATA7, PNMA3, BZW2, RRAS, NPY4R2, NME5, FRMPD4, NCS1, RPS6KA6, GPR162, LDAF1, PRDM9,
ARPIN-AP3S2, DNALI1, KIF26B, BARX1, SURF2, CRYGB, WNT7A, TREH, ATOH1, EFNA2, TRHDE, TTC23, PCDHB8, CLDN14, KRT3, ANKRD37, CNPY4, NYX, ARHGAP22, INSL5, HSFX2, STIMATE, B3GNT4, GCG, DYRK1B,
APOBR, SH3GL2, AP4M1, TYW2, FGF5, CHRNG, APOL5, INS, TP73, PLCH2, HSD17B1, KCNA10, DRC11, OPN1MW3, THSD4, LINC02210-CRHR1, WDR25, HTR1E, SCN3A, PRKCG, LARP6, VTCN1, CACNG2, SCN3B, HCN4,
SNCB, PNLIPRP1, TLN2, RAB3A, BMP10, KLK15, UNC13A, BBS9, CSRNP3, NALF1, DOC2B, NEUROG3, CAB39L, EMX1, LRRC49, ZFPM2, NTNG2, ADAM30, RUSC2, TAS2R1, CHD6, KCNQ4, CRYGA, MAPK11, LIN7B,
TULP1, PDE6B, KRT83, OR10H3, TAGLN3, HSPB3, GHSR, S1PR5, FLNC, CALY, GRIN2B, KCNJ4, STYK1, KCNQ3, IL1B, B3GALT5, MEAK7, CRELD1, PNMA8A, NFKBIL1, KCNE1, RAB6B, SLC7A4, FOLR3, TTLL7,
PLA2G2F, CSDC2, GPR25, GUCA2B, MTMR10, MOCS1, TPBG, CABP2, AMIGO2, SPINT2, MOGAT3, CDCP1, TFDP2, CRELD2, DRD5, TNFSF9, THRB, GPR173, CLBA1, DPF1, ST7L, SPINT1, BEGAIN, H2AP, NOVA2,
B3GALT2, CDH9, CCT8L2, ACTL6B, INPP4B, MYO15A, UGT1A8, TDRKH, MS4A12, TIMP2, HESX1, POU3F3, PARD6A, FSCN2, CAPN1, JPH3, GRIK4, DGKQ, AQP8, ADGRB2, H2BC17, GALNT8, PGP, BTBD8, TRNAU1AP,
CHRM5, CALCR, ARL4C, H2BC3, SLC22A2, PRRG3, DGKB, INSRR, CELA3B, TMEM223, SLC9A2, DNAJC17, MSTN, SPHK2, IQSEC2, NMBR, OR2H2, PLEKHH3, BRSK2, WRNIP1, ACVRL1, TRIM11, OR12D3, KIR2DS2, KCNH1,
HOXC5, PRSS50, LFNG, KCNJ1, SIGLEC8, TAS2R13, BSN, DNAJB5, CARD14, GUCY2D, ARC, MYF5, CD200R1, CUBN, TAS2R3, MPIG6B, USP29, FEZF2, ARL3, ZNF350, ZNF34, AANAT, SHANK1, ATP2B3, ADCYAP1,
ARHGEF9, TRPC4, NR5A1, IFT140, LRTM1, NECAB2, LPCAT4, KRTAP5-3, PSORS1C1, CACNG3, REM1, GPRIN1, FPGT, POU6F2, CATSPERH, TEX13A, AJAP1, GRM5, GFM1, SNX7, ARMCX5-GPRASP2, ZNF559-ZNF177, TCEAL2, CACNA1C, BEST2,
MMP27, FMNL3, FGF22, IL1RAPL1, CELA2A, IPO13, EID1, RLN2, HUNK, OTOR, SARM1, PRMT8, SCN4A, ETV3, ATRNL1, NXPH3, CYB5R5, HAND2, IFNW1, S100A5, SERPINI2, POM121L2, ZDHHC13, SYN2, NPR1,
TSNAXIP1, RFX1, TSC22D3, PDE9A, NME7, ZNF250, ABCC8, H4C7, CTRC, TRIM39-RPP21, EXOC6B, ADAMTS8, HOXD12, ZNF804A, KIR3DL1, IL36R, LGALS13, ELAVL4, SLC22A8, COL19A1, ARHGEF38, LBX1, NLRP3, ST6GALNAC5, KHDC1L,
FAAP20, CCDC71, BRME1, CLDN8, CD9, FSD1, RSPH14, PIBF1, TRIM45, ERBB4, GJA5, FAM246A, SEC14L5, NTN3, GPR68, PTGS2, KCNS3, HIC1, TSPAN12, DOT1L, TIMM50, BRS3, CLUL1, UMOD, CYP17A1,
CEBPD, SCN2A, CDK5, SEPTIN5, THEMIS2, OR11A1, PACSIN3, HDHD5, CCDC33, OTUD7B, POU3F4, COLEC10, SEMA7A, PPOX, ASIC2, PRSS23, GNAT1, MSRA, TRHR, GJA9, OR2H1, MGAM2, TUBA4A, ZFAND1, NTSR1,
BAIAP3, GRM7, APBB1, PAIP2B, OR10J1, MUC1, LRRC42, GPR75, PARM1, PARP8, GPR85, CAMK1D, PAX1, EMILIN2, BUB1B, HOXB8, HCFC1R1, PSPN, NACAD, PCDHA10, NEB, FOXB1, DYNC2H1, CHRM4, PCDHGA9,
KLK5, SUPV3L1, SLC22A6, OR3A2, EFNA5, NOS1AP, AMPD1, GPR176, SCRT1, ABHD8, RAB40A, SLC27A6, CHST4, WDR7, TBX4, CLCA4, TULP2, RIMBP2, CDADC1, CDKL1, TACR3, KIAA1614, LRRN2, MC3R, OCM2,
BCAT2, H3-4, SCRN3, PRKAG2, SLC17A7, NRDE2, AGAP2, PITPNM3, ARMC7, TAB1, SPATA17, HRH2, SLC13A1, CA4, CCDC87, P2RX6, GRIK3, CNKSR2, ANKRD46, PSENEN, DLL3, FGF3, PDE6A, ZFP36, CHRNA4,
SUSD4, PAPSS2, GNG3, SLC30A4, TEF, DUSP4, RAB43, TMEM143, MAGEC3, MYBL1, FNDC8, CAMK1G, FGF12, PLS1, SLC6A5, SNAP91, HTR1B, GDAP2, TIPRL, GJB5, ST8SIA3, PDCD1LG2, PHKG2, ARMCX1, RXFP3,
CALHM2, PGM5, HHLA1, JHY, SLC28A1, DNAH2, PPP1R13B, FOXL1, MSH4, OR2F1, ADAM11, GCNT4, SHB, NPBWR2, TLL2, GJA3, PEX5L, GUCA2A, OR2J3, GPR32, ZNF215, MEF2B, TRPC6, FOXH1, TBXA2R,
SSTR2, TAAR5, DUSP21, NTN1, VSX1, ATP8B3, OR1G1, PRKG1, DRD1, NFATC4, PRKN, HIGD1B, PLA2G2E, KCNQ2, NPVF, TMEM8B, PCLO, MRLN, GRPR, CD22, ADCY2, EEF1AKMT4-ECE2, ANKRD2, CDK5R2, ST3GAL5,
BICDL1, PGK2, NIT1, RIPK4, MLLT1, PIK3R5, KCNB2, MYL3, CRHBP, OVOL3, RASAL1, RNASE12, PLEKHG3, UCP1, GRIA3, NTRK1, KREMEN2, TAF5L, GBX2, ZBTB48, ZNF239, SLC1A7, CELA3A, KLK14, MROH9,
VWA7, NEU2, SLC12A1, KCNJ5, RNF17, CRYM, SV2A, GABRG3, KRTAP2-3, BEND5, EFNB3, NCR3, GPRC5D, S1PR2, TCF21, TBX6, DENND2A, GNA15, OMP, SLCO3A1, ADAM8, XCR1, ACTN3, CUZD1, FRMD1,
SPRYD7, RAD51B, TMEM59L, OAZ2, TNNT3, DLGAP2, GP9, RAPGEF3, UBQLN2, DNAH6, IFT27, NHERF4, TSKS, GRIA4, CDH20, LIN37, MAPK8IP1, CRYBG2, MROH7, TRPV5, TIPARP, FGF23, HRH3, RBPJL, ZNF93,
GLRA1, NR2E3, IFT56, GPR37L1, CXCL2, GHRHR, RPUSD2, ALLC, RNF25, GLT8D2, NR5A2, GRIN2A, EPHA7, FSHR, SLC12A3, TFPT, EPS8L1, MYH4, OR3A1, CORT, DOP1B, CRX, GPR21, HOXB1, CAPN5,
XRCC3, CEMP1, CSN1S1, CNGA3, NPFFR1, TIMM22, ADRB1, TBX1, ZNF175, PAOX, ANKRD6, CMKLR1, UBR7, ANKRD34C, TUBA4B, HEYL, DNASE1L2, SCN2B, PHEX, BDKRB1, AGTR2, TBCEL, PKDREJ, TMEM35A, DNAJC28,
KCNG1, CACNB1, FGF16, SNCG, PEA15, PTPRT, NFIX, ADAMTSL2, LINC02854, RND2, ZNF74, CDH22, SOX1, PRAMEF12, HTR1A, SLC4A3, ZNF35, SSTR1, ZDHHC4, STOML1, DTX3, SH3TC2, RPRM, TUBAL3, B3GALT1,
KIRREL1, PCDHA3, SST, HTR2A, SPIDR, SLC8A2, EPHB1, POMC, MYO3A, TPSD1, CAPN9, CCDC134, PAX4, BMP3, FCN2, CNNM2, AKAP6, ARHGEF4, RECK, STXBP5L, B3GALT4, SCNN1D, CAPN11, CFAP43, SPTB,
ZNF287, IL23A, PRKAR2B, CLPS, NCR1, SPEF1, MAP4K2, GABRA3, VGLL1, CAMKV, MAPRE3, CASQ1, ADRA1B, PGAP4, TPH1, PDE12, MYH7, MLLT11, CCKAR, HDGFL3, HOXD11, FN3K, ZNF221, KIR2DS4, TNFRSF6B,
NCAN, TRPM2, PTP4A3, RAD21L1, MILR1, FBXL8, NPHP1, CCRL2, IFIT1, SLC5A4, SYN3, ZBTB22, MPP2, ARL15, KCNMA1, CYB5R1, ADAMTS12, GNAO1, ABCA3, ZNF701, RBP3, RNF186, PTH1R, TAS2R4, TSSK1B,
SAMD14, HYI, RYR2, MSR1, SLC22A17, DHRS9, CTBP2, GK2, IMPG1, ZNF500, HABP2, RFX3, GUCA1B, SIGLEC9, ARL4D, TCP10L, HSD3B2, TCAP, CCL7, CNNM4, PDE4A, TM6SF1, SLC17A6, SIRT4, DNAH9,
CFAP46, FABP3, OR2W1, IFT57, PLSCR2, MOB3B, H2BC11, ARHGDIG, SPATA6L, MAPK10, KLHL12, PAQR5, ST8SIA2, GPRIN2, KRT12, IGFBP5, EFCC1, CHRM2, NECTIN1, RADX, ASB4, OR1A2, OR1E1, LY6H, PLP2,
H2BC6, CYP2A13, OR7A17, RGS10, SHCBP1L, PTGDR2, PCDHGA11, MMP17, DDO, TREM2, ENTPD3, CACNA1F, CAV1, RASL11B, MPPED1, NPAP1, C5AR2, DRD4, CRABP1, CCDC181, VPS35L, H1-3, NDST1, KCNK13, TFAP2A,
TMEM53, ECHDC3, ABCA4, GLP2R, HSF2BP, TREX2, PHF24, IFT38, ARHGEF18, SEC14L4, SCPEP1, FOXD3, CLDN16, AP3M2, MAPK12, VPS50, EXD3, GNAT2, CCDC40, TNFAIP8L2-SCNM1, MYL2, HROB, TTC22, TRPM8, SMARCD3,
MYH15, PYCR3, MCHR1, MAPK7, EXTL1, HSF1, DUSP11, FCGR2B, SGCA, BCKDK, PAPOLB, LOC102725023, CAMK2A, B4GALNT1, CRB1, POU1F1, SCN10A, ASCL3, HOXD3, TCF7L1, DNAI1, THBS3, PCBP3, GPR15, ACR,
MAP1LC3C, MARK1, OPRL1, CXXC4, KIAA0408, DGKI, CFAP69, EFHC2, ZSCAN9, PEX6, PCDHB6, NMUR1, ELMO3, TRIP6, MAP3K13, RAB25, SLC5A12, EPN2, KCNK5, RIMS3, PTPRR, ATP6V1G2, CRMP1, PRR36, PAX8,
ASIC3, LSAMP, SSX1, BET1L, TAS2R7, HES2, OR2B2, PRLH, KCNB1, MAPK8IP2, CCDC169-SOHLH2, SLC25A4, PRKX, ZHX3, PRAMEF10, MMP2, HTR1D, SLC22A13, NIPSNAP3B, SLC34A2, SPAG8, P2RX2, PLA2G1B, PKIA, ARMCX2

Decreased expression (1000):
RPS4Y1, ANXA5, ALDH1A1, RHOB, A2M, S100P, ITIH2, ETFB, AHSG, APOH, APOA2, APOB, AMBP, APOA1, IL17RB, SEC23A, CEBPA, SLC5A6, ORM2, NFIL3, PPP2R3C, HMGA2, MAP4K4, DDX5, GPC3,
AKT1, ASPSCR1, AGMAT, RBP4, EML4, TARBP1, APOC1, SERPIND1, C5, ORM1, SERPINC1, LYZ, PLIN2, APOC3, PCBD1, NCOA4, IST1, RPS6KA3, FASTKD5, RNASE7, SLC25A13, FBXO7, HPD, IGFBP1, ABCC2,
ASGR2, OXA1L, COL9A3, ANKRD10, SESN1, MTTP, IBTK, GDF15, APOE, EZH2, PYCR1, SAA4, HLF, KIF5B, MCUR1, CLTC, ASGR1, MGST2, CPB2, FGG, MUL1, TMEM185B, UBIAD1, MBNL3, TLE1,
FBF1, YTHDC1, NNT, MTPAP, CD320, SULT1A2, SCAF8, EHBP1, SEC31A, MCM3, SSUH2, CHMP4B, TRAM2, FABP5, CNDP2, TBP, TOMM70, RPN2, SEC24A, PUM2, COMMD3-BMI1, SLC7A6, ABCE1, F5, RSAD1,
HACD2, ZBTB11, WDR43, ANP32B, TXLNA, PECR, IGF2R, RNASE4, CTSH, PROS1, FGA, SERPINA7, PPM1D, KDM3A, LBR, TPX2, VDAC1, ANKRD17, ASCC3, MARCHF7, MEX3C, TMEM123, SLC35F2, CASC3, ITIH3,
SNX5, ASXL2, PTCD3, RPP38, SERINC1, B4GAT1, VIL1, CCNA2, ALG8, CFI, ARGLU1, CHKA, ODAM, CLPX, IGF2, ABCG5, OGFOD1, PLOD3, TRPC4AP, ZMYND11, RELN, COCH, TFB1M, GOLPH3, GMDS,
CSK, PLK1, NPIPB5, APMAP, TMEM214, SCAND1, ZBTB24, TBC1D4, A1CF, AFG3L2, SHCBP1, YME1L1, RAB4A, AKIRIN1, UGGT1, SIRAL2, PEBP1, TGFBR2, ANAPC1, CNNM3, CHD1, GAS2, SIAH2, SERPINF1, ASAP1,
FABP1, SCML1, CHPT1, STX16, SUPT16H, NEMF, MRPL19, SULT2A1, PARP4, PRPF39, FNBP4, CDR2, PRPSAP1, SLC17A9, GCSH, REV3L, ACIN1, PON2, PIPOX, NR0B2, SEC61B, GGNBP2, CEP43, RBM6, HERPUD1,
ATAD2B, ACSS3, LARP4, HADHB, SIGMAR1, IQGAP2, B2M, ATXN7, FOXRED2, RPS27L, SSR1, SCFD1, PHKB, ELOVL2, CYP27A1, PLOD1, NCK2, UCKL1, HNRNPK, ARFGEF2, GK, NIP7, FGB, CCL20, CRYZ,
FXN, SLC2A8, CTSB, GAA, CST3, PIK3C2A, PCMTD2, PGC, CD99, CYP1A1, LCAT, ZNF189, CPPED1, NPR2, KMT5B, PRKAR1A, DUSP9, MMD, TULP4, AAR2, CTCF, APOM, MAGED1, NUBPL, IPO4,
UQCC1, SREK1, SIRPG, TXNDC5, YAP1, CHIC2, FLVCR2, SMG8, VPS54, USP8, ACY1, POLA1, ALDH18A1, UQCR10, CCDC86, BCLAF1, SLC43A1, MCM10, HLA-A, PDE3B, CSE1L, P4HB, ACOT2, ASXL1, MATN3,
SEC16A, MCM5, YTHDF3, CRY1, PIEZO2, ANKRD40, F7, ABCA5, NCOA6, PROM1, MTUS1, TM9SF1, TF, ANG, SH3BP4, MZT2B, NEK9, GLDC, ABCB4, GUF1, SPHK1, NAE1, LYRM1, CASP7, SERPINA3,
ATP7B, KIF1B, RNF220, EAPP, CEP85, DUS1L, CD164, ERLIN1, LAMB1, ITCH, ZCCHC8, SLC22A3, ADI1, EMC8, FCGRT, SERPINA10, FAM168B, NIPSNAP1, TIGAR, MAPK6, RPRD2, BMP4, ADGRA3, ORC6, CPNE2,
PSMB1, HEATR1, WDR33, WAC, TNFRSF10B, TOR1AIP1, SPTBN1, JMJD1C, STX17, PDZD8, CXADR, SMIM10L1, SMPD4, HSPD1, CPVL, GTPBP8, POLR2B, ELL2, RANBP2, DNAJA2, ETNK1, TIMM13, PTPRG, IGF2BP2, CAVIN2,
MSX1, DHRS2, TMX1, DNAJC10, PFAS, CBFB, ZBED1, F2R, CNRIP1, NCBP3, SPTLC1, RBM14-RBM4, MED17, SRP54, IDE, RPL36AL, YIF1A, RRN3, DNAJC9, AGFG1, AKR1D1, MBL2, YTHDF1, NEDD8, ATP5PD,
SERPINF2, BAZ1A, IL6ST, LRPPRC, SERINC5, KRT10, PHACTR2, LANCL2, FGL1, TRIP12, ITPRID2, PPIG, UBC, PABPN1, SACS, RBM39, SPOP, TMEM267, ENOPH1, TRIM26, GOT2, URM1, GIGYF2, CNPY2, CYB5R3,
ESF1, KPNA3, DCXR, ATMIN, SLC35D2, PPM1H, CDK6, POLR1G, HNRNPR, COPB1, ARL5A, ENTPD6, CES1, SRSF2, NELFCD, CLOCK, GGH, MRPL12, CLK4, SOCS6, CIDEB, RETSAT, NISCH, DDB1, PRCP,
MTR, IFNGR1, OSBPL9, STAM, CTSA, PHF10, VTN, TENT5A, WWP1, DDHD2, PYGL, NPC1, PIGB, RPS29, ALG3, CCDC6, SH3D19, YTHDF2, STOM, PLAGL2, SHTN1, ROCK2, NAGPA, NHERF1, UTP20,
NETO2, HADHA, VAT1, PMF1-BGLAP, ZNF518A, TP53, TMED7, TMEM135, PNN, SLC27A2, TFG, CCNJ, HNRNPF, WAPL, USP7, NME4, TOP2A, ZMPSTE24, DKK1, EIF4E, GLRX, MAK16, RPS27, MRPL23, NUP210,
PREB, MTG1, BIRC2, PUM1, TIA1, GTF3C3, MAPRE1, ZMAT3, MEMO1, EPB41L2, HP1BP3, KIF20A, SAC3D1, BLVRA, BLTP3B, PM20D1, PSME2, NSMAF, KYNU, SLC38A10, RGPD2, KIF14, FAM8A1, C4BPB, HSPE1,
AIMP1, CCDC85C, CMPK1, WDR82, LANCL1, CSTF1, PPP2CA, ZDHHC7, ATAD2, GCFC2, PPID, HNRNPDL, ATP5F1A, TRAF1, RTRAF, SF3B1, FAM169A, IL2RG, SDAD1, CHSY1, NFE2L2, HNRNPAB, IKZF5, NAP1L4, MGA,
SMCO4, APPL2, HEATR3, RBM28, RBBP6, SMAD2, MRPL42, GOLGA8A, GPX2, ATP6V0E2, VCP, UBP1, QDPR, SKIC3, TRIOBP, XPO1, PSMA3, ANP32E, CRYL1, DNAJC5, RHBG, TCERG1, CAPNS1, ADPGK, RIOK2,
ACTG1, LOC127933115, NRBF2, SEMA3B, ACSL1, SPATA20, AXIN1, NCOA3, SEPTIN2, DMAC2L, STAU1, LASP1, LGR5, ZFX, CMC2, SNRPB2, NAA35, TRIM28, DDX18, PCYT2, DONSON, THAP11, SOAT2, ATP1B1, MZT2A,
SLC35H1, MAP3K4, SUB1, SLC39A6, ATP6V1G1, AKAP8, RIOX2, NPLOC4, SRSF6, ZNF587, RFK, HELZ, U2SURP, PSMD7, SGSH, GOLGA6L9, UQCRC2, MYC, MAT1A, TMEM184C, GCNT1, POGLUT1, KAT7, PAICS, SLC19A2,
FKBP3, COQ10B, CDK4, GRB14, ECD, SCML2, ZNF266, SRRM1, DDX56, PSMG1, ATG9A, BZW1, NEK3, MPHOSPH10, PPP2R2A, CTPS1, RPS15A, DDB2, RALGAPB, ATP5MC3, MRPS7, CDCA4, STK25, ERBB3, TESC,
NOL8, AHCTF1, QTRT2, GRSF1, SELENOP, PPP6C, RBM10, PSME1, UPF3A, TM4SF5, STRN3, P3H1, COQ2, ATP5MC1, PSMB5, SLC25A2, SS18L1, WDR6, BRD7, RANBP9, EIF4B, FMR1, SLC41A3, TGFBI, FTL,
TUG1, CAPRIN1, PROSER1, ZDHHC24, CARD8, QPRT, AUH, UBA2, PIP5K1B, SUV39H1, WDR12, AGPS, CNOT1, CAPN7, HNRNPD, ZBTB20, VWA1, DHRS11, UTP18, SORD, CDC6, ARPP19, HACD1, KDM5D, ISCA1,
RNF144A, NOLC1, PPP1R8, AGAP4, LCMT2, TGOLN2, NFKBIA, CGGBP1, SECISBP2, DECR2, PRMT5, ALG9, GLG1, PCK2, YRDC, CENPN, DENND5A, CCNT2, SMC5, TBCCD1, ATP5PF, BLMH, FASTKD2, CDK7, MTO1,
DSN1, ECHDC1, LOC128125822, BMS1, CORO1C, TIMM23, PJA2, HMMR, TAGLN, OTUD3, TNFAIP3, HSPA5, RBM15, YTHDC2, PIGZ, SFPQ, UIMC1, PIK3R4, ALDH4A1, RPS13, CLCN5, ZNF556, ARFGAP1, XPO6, EIF1AY,
SRPRB, SLC35A5, SUMO4, DHCR7, MYLK, TRIB1, PSPC1, TMEM87A, MACROH2A2, NCSTN, TBCA, ZC3H7A, DOLK, PSMD1, LRP5, PHYH, UBE4A, G3BP2, NUP98, RPS6KA1, HIPK3, TLCD3A, RPL36A, MAP3K2, TMT1A,
RPL37, HNMT, ZNF652, MARCKSL1, LARS1, TAF9, CTNNAL1, MBNL2, PDF, PDSS1, GNPAT, UNKL, CS, SLC22A5, PTER, COX15, PRP4K, SECISBP2L, LAMC1, MXRA8, ITFG1, USF2, LOC124907837, PIR, SBNO1,
LYSET, CRTC3, PABPC1, PMPCA, NPM1, THUMPD1, PHB2, GALNT2, E2F6, CDPF1, SPTAN1, CCT7, ARL6IP1, CA5A, SLC2A2, CTDSP1, PRKCZ, KANK1, PLEKHB1, TBC1D8, SMN2, COBL, MAN1A1, HDDC2, FAM20B,
DDX3Y, AURKA, PRKAB2, GIPC2, CCL16, MCM9, PTBP1, CEBPG, MDN1, COMMD3, PCBP4, SIAH1, GCLC, RNF43, PHC2, BRD3, NACC2, HKDC1, TM9SF3, MED23, DNAJC15, PTBP3, ADH6, VDAC2, ASF1A,
RFWD3, NCBP2, MAP3K1, FOXN3, MBIP, RBM7, TLK1, HACD3, LAMP2, ANKRD44, APLP2, SYNGR2, RNMT, CYTH1, SERBP1, MRPL39, ZNF443, ZBTB35, CRLF1, ZFR, TAF1D, HLA-DRB3, TTF2, SPAST, SFXN1,
CNOT9, GTF2H5, HSD17B7, YWHAB, NRIP1, HNRNPU, GYG2, RBM25, EXOSC8, LONP2, UFM1, CERS2, INPP5F, SNF8, RPL27A, UBA1, DHFR, DPH2, KIN, REST, SP3, FER, MCCC2, EMC1, DAZAP1,
MRGBP, NDUFC1, NUP62, NINL, TAF11, FOXK2, SLC30A5, CARMIL1, XPC, SGPL1, PRC1, CYP20A1, PLCG1, GLT8D1, CSP2, HNRNPA2B1, RPS8, PDZK1, DVL3, CPNE1, PNPLA3, RPS27A, SUZ12, RPS26, DLK1,
RPL6, PALMD, JPT1, S100B, RNF114, GPATCH8, MSL2, SLC35B1, PUS7, ARID3A, SOBP, RBM5, EEIG1, MCF2L, PRPF40A, DBF4, XPNPEP1, BUD23, POMP, TMEM260, HMGCS1, TOMM6, LIN7C, NDUFA1, KHNYN,
PTPN12, VOPP1, CDKN3, TTC38, PLAC8, DMAC2, CALR, POLR3D, DGAT1, PIP4K2A, SPG7, NDUFC2, BIRC5, DLGAP5, SF3A1, SON, SLC39A14, GATA4, FBXO11, BICD2, SUMF2, MRS2, ARHGAP12, SAE1, LRBA,
PIGG, ABCB1, ZNF24, ZBTB39, EXOC5, LOC112694756, COX5A, LGALS7B, HDLBP, SOAT1, STAT3, HSDL2, RPS6KB1, MRPS30, TRIAP1, DNMT3B, KPNA4, FRS2, COX4I1, SLC25A46, TJP2, SMC6, VCPKMT, PAK1IP1, SRSF3,
PISD, CEP76, TOR1AIP2, AK4, SCAMP2, EIF5B, TMEM131, TMEM33, TSR1, POLR2D, HNRNPC, TCAF1, THOC2, CCT3, MERTK, CYP24A1, PCM1, SRSF10, POMK, PEG3, PTPRM, PCBP1, IL13RA1, EPS8, RCBTB1
